Study Modulated Hdac4 Als GSE121789 1
Mus musculus, Enrichr library RNAseq Automatic GEO Signatures Mouse

Study: GSE121789
Set type: genes differentially expressed between conditions of a GEO RNA-seq study

Up-regulated or higher (250):
1110002E22Rik, A330044P14RIK, Acvr1, Acvr2b, Adam12, Adcy9, Aff1, Agl, Akap19, Aldh1l2, Alg10, Alkbh8, Amer1, Angptl4, Ano6, Ar, Arhgap20, Arhgap10, Arhgap5, Ark2n, Asb4, Atf7, Atp13a5, Atp9a, Atxn7,
Auts2, BC023105, Bmp8a, Brd10, Cachd1, Cadm1, Capn3, Caps2, Casp12, Ccdc6, Ccdc73, Ccdc88c, Ccdc9b, Cdh4, Cdk19, Cep295, Cep85l, Ces1d, Chd2, Chd7, Chm, Cimap1d, Cntnap2, Cpeb2, Crip3,
Crybg3, D130043K22Rik, Ddi2, Ddit4l, Dennd1b, Dhdh, Dnm3, Dock4, Dock8, Dop1b, Dpp10, Dpysl5, Dusp10, Dyrk2, Eif4ebp2, Enox2, Ep300, Hlf, Epb41l4b, Exoc7, Exph5, Eya1, F830016B08Rik, Fam78a, Fgd4,
Fgf2, Fgl2, Fkbp5, Fmnl2, Foxn3, Foxp3, FUT10, Fzd7, Gadl1, Ganc, Gbp7, Gcc2, Glb1l2, Glrb, Gm10705, Gm13378, Gm17131, Gm17132, GM17555, Gm2026, GM21750, GM21833, Gm28661, Gm3052, Gm37515,
Gm38393, Gm42669, Gm42718, Gm42785, Gm42927, Gm43498, Gm43540, Gm43802, Gm44578, Gm44715, Gm45038, Gm5537, Gm7334, Gm7694, Gm8956, GM9747, Golga7b, Gvin2, Hdac9, Hhatl, Hipk2, Hmgcs2, Homer1, Hook3, Ids,
Igkv1-110, Ikzf2, Irs1, Itga4, Jarid2, Kat6a, Kcnab1, Kcnma1, Kl, Klhl23, Klhl8, Ky, Limd2, Lipe, Lmbr1, Lmbrd2, Lnpep, Lpin1, Lpp, Lrp2bp, Macir, Mchr1, Mettl21c, Mlxip, Mmd,
Mpzl3, Mstn, Myoz3, Ncoa1, Ncoa4-ps, Nek6, Neu2, Nfatc3, Nmt2, Npnt, Nt5e, Nup210, Ociad2, Ocrl, Palld, Pag1, Pdpr, Pds5b, Pdzrn3, Pick1, Piezo1, Pitpnm3, Pknox2, Pla2g4e, Pla2g5,
Plcl1, Plcl2, Plekhd1, Pou2f1, Ppargc1a, Ppp1ccb, Ppp1r14bl, Prkca, Prkg1, Ptpn4, Pygo1, Qser1, Rasd2, Rev3l, Rictor, Ripor2, Rp1, Rsbn1l, Scin, Sdccag8, Sema3a, Serpinb6b, Sesn1, Sgcd, Sik2,
Slc1a3, Slc22a3, Slc6a17, Slc8a1, Snph, Snx30, Sobp, Socs2, Sorbs2, Sox6, St3gal1, Stab2, Stk26, Strbp, Stxbp2, Stxbp4, Tafa3, Tbc1d4, Tbc1d8b, Tbkbp1, Tdrp, Tecpr2, Tfcp2l1, Tiam1, Timp3,
Tiparp, Tirap, Tlcd4, Tlk1, Tln2, Tmem45b, Tnrc6a, Ttc28, Ttll7, Ube2d1, Ube4a, Ubxn2a, Ulbp3, Usp34, Xk, Xpr1, Xylt1, Zbed6, Zc3h6, Zfp280b, Zfp462, Zfp609, Zfp871, Zfp971, Zmym2

Down-regulated or lower (250):
Abhd17c Arhgef2 Ankrd1 Dusp29 Dlk2 Ifitm3 Lum Rec8 Crhr2 Ptgfrn Iffo1 Gadd45a Pvr Tmem9 Ubtd1 Spag5 Rufy3 Nabp1 Ehd4 Cdkn1a Plekhh1 Panx1 Myh3 Slc44a4 Clca1
Chrng Scx Npr3 Hspa4l Gas1 Slc10a3 Gm4294 Atosb Sox4 Myf6 Tubb2b Tgfb1 Dnah12 Ampd3 Ass1 Otor Id1 Maged1 Csrp3 Wfs1 Hspb8 Errfi1 Mymx Tnfrsf21 Myod1
Hdac4 Tnfrsf22 Esd Cst6 Bpifa5 Tgif1 Agmat Wrap73 Fbxo30 Myl4 Sln Ankrd55 Wnt5b Tmem151a Aldh3a1 Plxdc2 Map1lc3a Gins2 Niban2 Gdf6 Atoh8 Ugcg Rnd3 Ttc9 Prune2
Slc7a8 Aldh2 Rpsa-ps10 Hes6 Tmem132a Hprt1 Tubb2a Jpt1 Dll1 Agtrap Ankrd2 Arhgap24 Snai1 Eef1a1 P2rx5 RP24-560O24.2 Ddt Snap47 Ces2c Sh3rf1 Fam110a Eif4a1 Chrna9 Chrna1 Fggy
Arpp21 Fibin Plekhh2 Thbs1 Gpx3 Jun Msto1 Irak2 Cnnm4 Zfp703 Tubb6 Sema3b Atp6ap2 Rpl10-ps3 Trdc Rras Adra1b Dapk2 Tmem158 Gm7666 Spsb1 Txn1 Krt8 Crip2 Sox9
Thyn1 Gm11243 Peg3 Fst Kcnn3 Nme1 Micall2 Ankrd10 Arhgdig Dynll1 Tbc1d31 Tekt1 Igfn1 Mthfd2 Megf10 Lpin2 Lpin3 Nrsn1 Mtch1 Sh3d19 Tm6sf1 Mknk2 Pcdhga8 Trit1 Osbpl5
Junb Coprs Sik1 Enpp3 Id3 Pgm5 Slc49a3 Atp13a3 Uchl1 Pam Hmgn2-ps Mmel1 Id2 Cbr2 Hspa2 Cpne2 Pebp4 Bdh1 Myl12a Myom3 Itgb1bp2 Myog Sertad4 Sema6a Creld1
Rnase1 Sertad1 Tbc1d1 Chrd Myo1a Tec Sdc4 Timm8a1 Slc8b1 Aif1l Fads6 Fosl2 Scn5a Bax Gm3005 Cnn3 AC245272.1 Hpgd Tnfrsf12a Vmn1r-ps128 Plekha5 Ctsl Astl Nes Fez1
Chrnd Col7a1 Lmna Ecel1 Rpl3 Slc10a4 Pus1 Runx1 Rb1 Ccnd3 Inpp5j Gramd1a Iba57 Rrad Rhoc Ccdc192 Stbd1 Chrnb1 Opn3 Krt18 Psmb5 Gm20657 Ces2d-ps Zfp346 Ntaq1
Slc29a1 Rap1gap2 Ece2 Aebp2 Col25a1 Zfp36l1 Mycl Serinc5 Kcnk5 Myh2 Emb Tnfrsf23 Qsox1 Lgmn Klhl5 Gprc5b Dennd2b Pigh Ninj1 Awat2 Tiam2 Pgd Gdf5 Cct3 Abcc8
